CPC006 LOVO 6H-ku 0060648 trihydrochloride-10.0
Homo sapiens, Enrichr library LINCS L1000 Chem Pert

Set type: genes differentially expressed after treatment with a drug or compound
Resource: https://clue.io/

Up-regulated or higher (72):
- APOE (apolipoprotein E)
- ARHGAP35 (Rho GTPase activating protein 35)
- TCF20 (transcription factor 20)
- ACKR4 (atypical chemokine receptor 4)
- SMC1A (structural maintenance of chromosomes 1A)
- RAB3GAP2 (RAB3 GTPase activating non-catalytic protein subunit 2)
- LOXL2 (lysyl oxidase like 2)
- KDM4A (lysine demethylase 4A)
- CCT8 (chaperonin containing TCP1 subunit 8)
- CEP104 (centrosomal protein 104)
- COPS8 (COP9 signalosome subunit 8)
- IRS4 (insulin receptor substrate 4)
- NOTCH1 (notch receptor 1)
- ACO2 (aconitase 2)
- C5 (complement C5)
- APOA1 (apolipoprotein A1)
- TEF (TEF transcription factor, PAR bZIP family member)
- RSU1 (Ras suppressor protein 1)
- ADCY3 (adenylate cyclase 3)
- CRKL (CRK like proto-oncogene, adaptor protein)
- ZNF821 (zinc finger protein 821)
- CLEC4A (C-type lectin domain family 4 member A)
- TAOK2 (TAO kinase 2)
- DPT (dermatopontin)
- CLOCK (clock circadian regulator)
- AKR1C2 (aldo-keto reductase family 1 member C2)
- TAF1D (TATA-box binding protein associated factor, RNA polymerase I subunit D)
- CAPN10 (calpain 10)
- CTBP1 (C-terminal binding protein 1)
- BMP2 (bone morphogenetic protein 2)
- TAX1BP1 (Tax1 binding protein 1)
- NR0B1 (nuclear receptor subfamily 0 group B member 1)
- IL13RA1 (interleukin 13 receptor subunit alpha 1)
- NCOA3 (nuclear receptor coactivator 3)
- PMAIP1 (phorbol-12-myristate-13-acetate-induced protein 1)
- KIR2DS3 (killer cell immunoglobulin like receptor, two Ig domains and short cytoplasmic tail 3)
- CUL5 (cullin 5)
- FBXW10B (F-box and WD repeat domain containing 10B)
- L1CAM (L1 cell adhesion molecule)
- PTPRC (protein tyrosine phosphatase receptor type C)
- HMOX2 (heme oxygenase 2)
- ADH5 (alcohol dehydrogenase 5 (class III), chi polypeptide)
- P4HA2 (prolyl 4-hydroxylase subunit alpha 2)
- FAM53C (family with sequence similarity 53 member C)
- EI24 (EI24 autophagy associated transmembrane protein)
- GOLGA1 (golgin A1)
- IMPDH1 (inosine monophosphate dehydrogenase 1)
- ZNF629 (zinc finger protein 629)
- RAB27A (RAB27A, member RAS oncogene family)
- EDA (ectodysplasin A)
- HIGD1B (HIG1 hypoxia inducible domain family member 1B)
- ELF5 (E74 like ETS transcription factor 5)
- ODR4 (odr-4 GPCR localization factor homolog)
- NCR3 (natural cytotoxicity triggering receptor 3)
- SQOR (sulfide quinone oxidoreductase)
- ATAD2 (ATPase family AAA domain containing 2)
- ETV2 (ETS variant transcription factor 2)
- DMAC2 (distal membrane arm assembly component 2)
- MARS1 (methionyl-tRNA synthetase 1)
- CD4 (CD4 molecule)
- GAPDH (glyceraldehyde-3-phosphate dehydrogenase)
- ENPP1 (ectonucleotide pyrophosphatase/phosphodiesterase 1)
- PPIA (peptidylprolyl isomerase A)
- DST (dystonin)
- MYG1 (MYG1 exonuclease)
- AAK1 (AP2 associated kinase 1)
- HNRNPA3 (heterogeneous nuclear ribonucleoprotein A3)
- BCL7C (BAF chromatin remodeling complex subunit BCL7C)
- SKP1 (S-phase kinase associated protein 1)
- NSG2 (neuronal vesicle trafficking associated 2)
- CALD1 (caldesmon 1)
- NR0B2 (nuclear receptor subfamily 0 group B member 2)

Down-regulated or lower (121):
- IFT122 (intraflagellar transport 122)
- RPL18 (ribosomal protein L18)
- JPT2 (Jupiter microtubule associated homolog 2)
- ETF1 (eukaryotic translation termination factor 1)
- HIPK1 (homeodomain interacting protein kinase 1)
- CREB3L1 (cAMP responsive element binding protein 3 like 1)
- CDC27 (cell division cycle 27)
- CPNE3 (copine 3)
- ZSCAN16 (zinc finger and SCAN domain containing 16)
- CD79B (CD79b molecule)
- BTC (betacellulin)
- SH3BP5 (SH3 domain binding protein 5)
- KLHL21 (kelch like family member 21)
- CNDP2 (carnosine dipeptidase 2)
- RBM6 (RNA binding motif protein 6)
- DDX19A (DEAD-box helicase 19A)
- KYAT3 (kynurenine aminotransferase 3)
- DSCC1 (DNA replication and sister chromatid cohesion 1)
- ZRSR2 (zinc finger CCCH-type, RNA binding motif and serine/arginine rich 2)
- SMNDC1 (survival motor neuron domain containing 1)
- EED (embryonic ectoderm development)
- CTSE (cathepsin E)
- EHMT1 (euchromatic histone lysine methyltransferase 1)
- ACOT7 (acyl-CoA thioesterase 7)
- DLEC1 (DLEC1 cilia and flagella associated protein)
- REEP4 (receptor accessory protein 4)
- GGA1 (golgi associated, gamma adaptin ear containing, ARF binding protein 1)
- CASP3 (caspase 3)
- TFDP1 (transcription factor Dp-1)
- ADGRB3 (adhesion G protein-coupled receptor B3)
- DPP6 (dipeptidyl peptidase like 6)
- OPLAH (5-oxoprolinase, ATP-hydrolysing)
- AP1M2 (adaptor related protein complex 1 subunit mu 2)
- ZZEF1 (zinc finger ZZ-type and EF-hand domain containing 1)
- ATXN10 (ataxin 10)
- CFAP410 (cilia and flagella associated protein 410)
- CD6 (CD6 molecule)
- GYPA (glycophorin A (MNS blood group))
- PRR15L (proline rich 15 like)
- COG7 (component of oligomeric golgi complex 7)
- UBE3C (ubiquitin protein ligase E3C)
- HNRNPL (heterogeneous nuclear ribonucleoprotein L)
- FKBP4 (FKBP prolyl isomerase 4)
- CDK5RAP3 (CDK5 regulatory subunit associated protein 3)
- MTCL1 (microtubule crosslinking factor 1)
- CHST3 (carbohydrate sulfotransferase 3)
- C2 (complement C2)
- DOCK9 (dedicator of cytokinesis 9)
- ADM (adrenomedullin)
- AIMP2 (aminoacyl tRNA synthetase complex interacting multifunctional protein 2)
- MYBL2 (MYB proto-oncogene like 2)
- TEX41 (testis expressed 41)
- CDC40 (cell division cycle 40)
- BCL2L1 (BCL2 like 1)
- ZNHIT2 (zinc finger HIT-type containing 2)
- AOX1 (aldehyde oxidase 1)
- CHI3L1 (chitinase 3 like 1)
- MACF1 (microtubule actin crosslinking factor 1)
- LINC01565 (long independently transcribed non-coding RNA 1565)
- ESR1 (estrogen receptor 1)
- CEP170 (centrosomal protein 170)
- CYLD (CYLD lysine 63 deubiquitinase)
- EIF4A1 (eukaryotic translation initiation factor 4A1)
- HNRNPH2 (heterogeneous nuclear ribonucleoprotein H2)
- IPO9 (importin 9)
- ARHGAP25 (Rho GTPase activating protein 25)
- ZNF79 (zinc finger protein 79)
- RMC1 (regulator of MON1-CCZ1)
- AGRN (agrin)
- AHNAK (AHNAK nucleoprotein)
- BTBD7 (BTB domain containing 7)
- CMPK1 (cytidine/uridine monophosphate kinase 1)
- RBM48 (RNA binding motif protein 48)
- FPGS (folylpolyglutamate synthase)
- ALX3 (ALX homeobox 3)
- IL21R (interleukin 21 receptor)
- ZYX (zyxin)
- ASB4 (ankyrin repeat and SOCS box containing 4)
- FCMR (Fc mu receptor)
- CCL5 (C-C motif chemokine ligand 5)
- CD4 (CD4 molecule)
- CALM1 (calmodulin 1)
- ZNHIT6 (zinc finger HIT-type containing 6)
- ZNHIT3 (zinc finger HIT-type containing 3)
- BHLHE40 (basic helix-loop-helix family member e40)
- ABCE1 (ATP binding cassette subfamily E member 1)
- GABRR2 (gamma-aminobutyric acid type A receptor subunit rho2)
- AKR1C1 (aldo-keto reductase family 1 member C1)
- BCLAF1 (BCL2 associated transcription factor 1)
- HOOK1 (hook microtubule tethering protein 1)
- ADRA1A (adrenoceptor alpha 1A)
- FAM50A (family with sequence similarity 50 member A)
- FOXO1 (forkhead box O1)
- IL16 (interleukin 16)
- ATP2B1 (ATPase plasma membrane Ca2+ transporting 1)
- ABHD2 (abhydrolase domain containing 2, acylglycerol lipase)
- DUSP26 (dual specificity phosphatase 26)
- ZNF787 (zinc finger protein 787)
- ZSCAN12 (zinc finger and SCAN domain containing 12)
- CCDC106 (coiled-coil domain containing 106)
- TCEA2 (transcription elongation factor A2)
- BAHCC1 (BAH domain and coiled-coil containing 1)
- CACNA1I (calcium voltage-gated channel subunit alpha1 I)
- PPP2R5D (protein phosphatase 2 regulatory subunit B'delta)
- CANT1 (calcium activated nucleotidase 1)
- ACHE (acetylcholinesterase (Yt blood group))
- NUMA1 (nuclear mitotic apparatus protein 1)
- CTNNA1 (catenin alpha 1)
- ITGA2B (integrin subunit alpha 2b)
- RAB11FIP2 (RAB11 family interacting protein 2)
- ESS2 (ess-2 spliceosome associated protein)
- HCN2 (hyperpolarization activated cyclic nucleotide gated potassium and sodium channel 2)
- MRPS2 (mitochondrial ribosomal protein S2)
- NOP16 (NOP16 nucleolar protein)
- APEH (acylaminoacyl-peptide hydrolase)
- SOX11 (SRY-box transcription factor 11)
- ZNF783 (zinc finger protein 783)
- ADAM12 (ADAM metallopeptidase domain 12)
- BBIP1 (BBSome interacting protein 1)
- PKLR (pyruvate kinase L/R)
- ASMTL-AS1 (ASMTL antisense RNA 1)
